# 3d PHE

Organism: Rattus norvegicus
Source: Enrichr library TG GATES 2020
Set type: genes differentially expressed in rat or human cells and tissues after a compound
Resource: https://toxico.nibiohn.go.jp/english/

Genes (160):
Abcc3, Acer2, Acyp2, Adamts1, Adgrg2, Akr7a3, Alas1, Aldh1a1, Aldh1a7, ALDR5, App, Aqp1, Por, Atad2, Aurkb, Bhlhe40, Bkgd, Ccna2, Ccne2, Cenpn, Cenpq, Cenpw, Cers6, Cish, Cldn25,
Cndp2, Cyfip2, Cyp3a23-3a1, Cyp8b1, Ddhd1, Ddit4, Depdc1, Dusp5, Dusp6, Eepd1, Epha2, Ephx1, Esco2, Fasn, Fbxo27, Fgf1, Foxa2, Gadd45b, Gadl1, Ggct, GM14744, Gnmt, Gsr, Gsta3, Gsta4,
Gstm3, Gstm4, H1f0, Herpud1, Homer1, Hspa1a, Hspb1, Id2, Id3, Ier2, Ier3, Ier5, Igf2bp3, Ihh, Il33, Inhba, Inhbe, Inmt, Ip6k2, Irs3, Irx1, Klf3, Klf6, Lgsn, Lox,
Mab21l3, Mad2l1, MCHM2, Mcm4, Mcm6, Mfsd2a, Mmgt1, Mnd1, Mpg, Mpzl2, Mrpl50, NAT8F6, Ndc1, Nfil3, Nfkbia, Nfkbiz, Odf2l, Osgin1, Pbk, Pcdh18, Pclaf, Pcna, Pde4b, Pdk4, Phgdh,
Pim3, Pklr, Plpp3, Rpa2, Proser2, R3hdm2, Rad51b, Rasgef1b, Rchy1, Reep6, Rfc2, Rgs3, Rnd3, Rprm, Rrm1, Scd, Sgpl1, Shcbp1, Ska1, Slc13a4, Slc25a25, Slco1a4, Slco1a6, Smc2, Smc4,
Smoc1, Snx10, Sox7, Spc25, Spring1, Sri, Stbd1, Tcf19, Tfrc, Tiparp, Tk1, Tm7sf2, Tmem163, Tom1l2, Topbp1, Tp53inp1, Tra2a, Tsc22d1, Tsc22d3, Tsku, Tspo, Tusc3, Ube2t, Ugt2a1, Ugt2b1,
Ugt2b34l1, Usp2, Vav2, Zdhhc2, Zfp189, Zfp354a, Zfp367, Zfp36l1, Zwilch, Zwint
